Organism: Homo sapiens
Source: Enrichr library LINCS L1000 Chem Pert
Set type: genes differentially expressed after treatment with a drug or compound
Resource: https://clue.io/

Up-regulated or higher (56):
FAM234B WWC2 TANC2 ZNF783 KCNQ2 FRMPD1 DDR2 ARL6IP4 IFNAR1 ZNF79 NPAS2 ZC3H7B CEP104 BNIP3 CLTA EIF4B DNTTIP2 TALDO1 DTNA CDV3 DICER1 OSM ZSCAN12 VPS72 GUF1
TAF6 NRG1 ZKSCAN5 HAVCR1 MPZL1 ZSCAN16 KCNQ1 NOX4 PTPRC PNLIPRP2 HUNK ZYX ZNHIT6 ATN1 CALM1 ARID4A ANK1 ZNF787 CIZ1 FOXC2 CTSB INPP5D TCF3 ZNHIT3 GOLGA2
CALU ATP2B3 PSORS1C2 GTF2E2 ZNHIT2 AAK1

Down-regulated or lower (50):
- CA6 (carbonic anhydrase 6)
- CEP85 (centrosomal protein 85)
- ESRRA (estrogen related receptor alpha)
- HESX1 (HESX homeobox 1)
- NFIL3 (nuclear factor, interleukin 3 regulated)
- AIF1 (allograft inflammatory factor 1)
- BCKDK (branched chain keto acid dehydrogenase kinase)
- BBIP1 (BBSome interacting protein 1)
- TIMM17B (translocase of inner mitochondrial membrane 17B)
- DSP (desmoplakin)
- ITGA4 (integrin subunit alpha 4)
- CHIC2 (cysteine rich hydrophobic domain 2)
- CRY2 (cryptochrome circadian regulator 2)
- CEP135 (centrosomal protein 135)
- NR3C1 (nuclear receptor subfamily 3 group C member 1)
- APOC4 (apolipoprotein C4)
- BCL10 (BCL10 immune signaling adaptor)
- GNB1L (G protein subunit beta 1 like)
- ABHD2 (abhydrolase domain containing 2, acylglycerol lipase)
- LINC00574 (long independently transcribed non-coding RNA 574)
- YJU2 (YJU2 splicing factor homolog)
- CEP97 (centrosomal protein 97)
- CPSF7 (cleavage and polyadenylation specific factor 7)
- CMAS (cytidine monophosphate N-acetylneuraminic acid synthetase)
- CGREF1 (cell growth regulator with EF-hand domain 1)
- LSR (lipolysis stimulated lipoprotein receptor)
- CD6 (CD6 molecule)
- NALF2 (NALCN channel auxiliary factor 2)
- ANK1 (ankyrin 1)
- SMARCA4 (SWI/SNF related BAF chromatin remodeling complex subunit ATPase 4)
- GAPVD1 (GTPase activating protein and VPS9 domains 1)
- AQP5 (aquaporin 5)
- ASAP3 (ArfGAP with SH3 domain, ankyrin repeat and PH domain 3)
- ZNF83 (zinc finger protein 83)
- BBX (BBX high mobility group box domain containing)
- ASGR2 (asialoglycoprotein receptor 2)
- ACSBG1 (acyl-CoA synthetase bubblegum family member 1)
- MAP3K4 (mitogen-activated protein kinase kinase kinase 4)
- DENR (density regulated re-initiation and release factor)
- BLOC1S1 (biogenesis of lysosomal organelles complex 1 subunit 1)
- FGA (fibrinogen alpha chain)
- SH3BP5 (SH3 domain binding protein 5)
- ADRB3 (adrenoceptor beta 3)
- AP3S2 (adaptor related protein complex 3 subunit sigma 2)
- CDC14B (cell division cycle 14B)
- LINC00588 (long independently transcribed non-coding RNA 588)
- BAD (BCL2 associated agonist of cell death)
- GARRE1 (granule associated Rac and RHOG effector 1)
- CAPN10 (calpain 10)
- TMEM267 (transmembrane protein 267)

Set: CPC018 ASC 24H-promazine hydrochloride-10.0
